Organism: Homo sapiens
Source: Harmonizome dataset LINCS L1000 CMAP Chemical Perturbation Consensus Signatures
Set type: small molecule perturbation
Association: gene-small molecule associations by differential expression of gene following small molecule perturbation
Measurement: gene expression by L1000 assay

Increased expression (248):
WDR45B MSRA DYNC1I2 PNRC1 P2RY14 ACKR2 TTC1 CD164 HAO2 STARD13 RSL1D1 PGRMC1 PDCD5 DNM3 UBE2J1 BEX1 UQCRC2 MRPS22 MCM2 CFDP1 RPS10 ITFG1 TEX10 TMPO AK5
NDUFA1 EIF3M KCNA4 GTF2H1 GNS EYA3 PPP2CA PLSCR4 ATP5PD CXCR6 FKBP15 LAMTOR3 AKR1A1 PSMD8 RALB PDCD1LG2 SNAP91 CACNB2 ATF6 PSME3IP1 WASHC5 OR7A5 PCLAF A2M WHR1
RGL1 PSMD7 EOLA2-DT C1orf54 CXCL10 COX6A1 FAIM RAB32 FAM32A PFDN4 PLCL1 MOGAT2 YWHAH ARHGAP15 TBCB MRPL22 TXN ELOB ARPC3 PLPBP NCK1 TASOR2 SCFD1 LIMS1 PELI2
SLIRP COX7A2 PEF1 NDUFS4 ATP5F1C TCERG1 CUBN MCFD2 SLAMF8 TFG QDPR SLC17A1 BBOX1 LDB2 SH3GLB1 ATP5ME UBE2D2 NDUFAB1 RAB1A ATP5MC2 HIBCH TXNRD1 ACE2 PDZD8 CLIC4
F2RL2 PTGS1 EBF2 PSMB6 DENND2D OLAH SLC12A3 TPRKB COQ10B FMO1 SYF2 PFDN1 LY96 DNAJC9 CAVIN2 RNF139 RBMS1 ATG7 RPA3 UBA2 DR1 ACADM RAPGEF5 TBCE NEUROD6
TMEM144 APIP USO1 DICER1 BMX TMEM50A CPM CXCL11 NDUFB3 RMND1 HJURP EIPR1 ZNF529 PGGT1B CAND1 SERTAD3 MCTP1 OSTF1 HILPDA CSF2RB GIMAP5 LUZP2 HOXB2 HOXB3 NR1H3
GHITM ARMCX1 TPX2 OPTN HTN1 TOP2A PSMA5 GNAI3 ARL6IP5 C1QBP SSX7 COX7A2L FMO4 ORC3 TMEM176A SUB1 LXN ICAM1 GLA MAIP1 RNF122 SNRPF DAB2 HMGA2 H2BC3
CCL2 DCTN6 SEM1 CLIC2 GBA3 JAKMIP2 CDKN1B HOXB6 TRMO ZBTB1 SDHD WASHC3 SEC14L5 GGH PTPRO UQCRQ FLI1 EIF3K ABHD6 AKTIP TDP2 CCN3 SAMSN1 PSMA7 ACOT13
SCGB1D2 ZNF345 MRAP RTF2 QTMAN ASNSD1 MOB4 GIPC2 TANK LIMD1 DDAH1 HTN3 FOXN2 LSM3 SLC8A2 BMP2K ZNF140 ATG10 P2RX4 MICU1 TNFSF10 PHYHIP KNTC1 RPS27L PSMD9
RHOH CPA3 TTC22 RUFY3 UGT2B28 DYRK3 CLEC4A PDE3A TBC1D19 EEF1E1 ARL3 ZNF189 ATP5MG AP1AR PTPRN RARS1 ADGRB3 TZMP1 COMMD9 IDO1 RAB11FIP3 SDHB BTN2A2

Decreased expression (290):
NKX3-1, TSSK1B, IFNW1, BRDT, LCN1, TPSD1, PPP2R3B, ZNF606, ANKEF1, ANPEP, CCN5, RGS14, FNDC8, TMPRSS2, ADAM29, CC2D1A, ASCC2, DDX4, RHBDD3, MN1, RBM38, DNASE1, PDHA2, UBOX5, ARHGAP28,
BRD9, TMSB10, COLGALT1, STARD7, OPLAH, ERMP1, MXRA7, DLX4, AANAT, PWP2, SLC14A1, MROH7, OXCT2, MYO3A, SOCS7, OR1A2, CCDC70, CATSPERG, RNF216, NUP155, ZDHHC8BP, SLC25A31, PSME4, TRAPPC8, CFP,
TRAF2, CSK, SPOUT1, CD1D, MRC2, NOC4L, SMG6, MTOR, FGR, RBCK1, PIN1P1, ZBBX, DHX34, DCAF15, PTGES, LFNG, XYLT2, S100A4, POLG2, ACTL7B, KLK2, SPI1, PDXK, EPB42, ZNF79,
AKR1C2, VCX2, ZPBP, WDR41, TP73, LPAR2, HROB, NSMF, GRTP1, LIMD2, CLOCK, ALX3, PSMD5, COASY, TSSK2, MAP3K3, PLEKHF1, WNT3, ELOVL6, CFAP46, KCTD17, RUNX3, PPP1R26, GAPDHS, FGF18,
CCAR2, CFD, NXN, ODF1, ENDOG, POMZP3, PLEKHS1, SHOX2, TACR3, STIM1, HGFAC, TCOF1, AVP, FAM53B, CBS, PRM2, DMRT1, ELAC2, TDRKH, SLC9A2, TBX21, SKIC2, GRK1, ASB6, HLCS,
EXTL3, FAT2, CENPB, FAM168B, SIM2, TSC22D4, CLPB, GRIK4, PANK2, ATOSB, POLD2, SIPA1, NLRP3, SERPINB13, SMAD6, ZBTB48, GNAT1, HTR1D, INTS1, NIT1, SNTA1, FLAD1, PNPLA6, IL4, SPATA20,
FKBP8, CIZ1, MAD1L1, ACSBG2, H2AP, PTHLH, COL16A1, RPIA, TATDN2, PLSCR2, USP20, SHCBP1L, TSKS, PRSS50, NELFB, PPP1R2C, ERCC2, MST1, MUC6, ALAS2, FSCN2, PLA2G5, AHSP, PDIA2, CARM1,
AFDN-DT, MAPKBP1, CCDC134, SGSM2, UBQLN3, MAPK4, PDGFA, SSTR4, ABCF3, EIF3B, INTS8, RSAD1, POU6F2, USP19, PORCN, MIOS, APOC3, CETN3, HOXD12, ARHGAP4, RIBC2, KRI1, XAB2, FBXO22, DHX58,
TPRA1, ZNF266, CT62, TNP1, FOXI1, GSDMD, GID4, ETV2, TSPAN4, SNRPD3, CRYBA2, SKI, DEAF1, IL2, MORC2, NUP188, PIWIL2, MYO9B, PTGER1, GALR2, GUCY2D, GRID2, ATP6V0A4, KLK3, EML3,
CD3G, NACC2, GEMIN4, FRAT1, PDZD7, CPSF1, TSSC4, GPM6A, ANKRD7, NAP1L4, TSBP1, TYK2, PITX3, RS1, ELN, MRM2, TRAK2, DZANK1, TP53AIP1, CEBPA, LDHAL6B, TLX3, ENTR1, VPS16, GIP,
OXT, GPRC5C, MTMR10, TTC9, SYNGR4, NPPC, TSNAXIP1, GTF3C1, FOXD3, NEUROG1, SOX15, HBB, IDUA, ADAM3A, ADD2, LGALS3, ARHGEF1, MPPED1, EPHB6, DHX30, ADARB1, WDR62, RRBP1, JAG2, OR7A10,
AEBP1, TBKBP1, HTR3B, ATP4B, SOX30, EFNB3, UNC93B1, STX10, BCAS3, DNAH17, FBXO24, RNF2, STK11, KLRF1, SMOX

Gene set: BRD-K82506716
